Organism: Homo sapiens
Source: Enrichr library LINCS L1000 Chem Pert
Set type: genes differentially expressed after treatment with a drug or compound
Resource: https://clue.io/

Up-regulated or higher (77):
EP300, KAT7, ACAA2, ZZEF1, CAPZA2, IMPG1, ITGB3, MELK, PTK2B, AASS, ANKRD12, KHDRBS3, HEBP1, AMZ2, NREP, ESR1, ASB4, ITGA2, FN1, FGFR4, NPBWR2, C6orf62, IGHM, HLF, GJB5,
ADCY2, EPS8, MYO1F, HLTF, ACTG1, HSPH1, RARB, ERLIN1, SYNGR3, PRY, BSPRY, ST3GAL6, INF2, AKAP13, INVS, SH3BP5, EDEM3, CAPG, DICER1, SLC27A3, ZNF586, CCR9, BRD3OS, ASRGL1, ADRA1A,
NR2F6, GPC1, AAGAB, ADH5, PMP22, CDHR1, FKBP1A, HSP90B1, AZGP1P1, SIGLEC8, PMPCA, ENDOU, CLN3, ERGIC3, ALDOB, RNF34, ARHGEF3, MAU2, PMM2, DUSP6, HEMK1, ZZZ3, CD81, PNLIPRP2, BNC2,
APOE, PHGDH

Down-regulated or lower (27):
DHX38, HESX1, GAR1, IGFBP1, CRYZ, ZNHIT6, EN2, ARHGAP35, ZNF783, SPAG7, DPM3, CCDC33, AURKA, CORO1A, NR1H2, ART3, NOS3, BLOC1S1, ZNHIT2, GFPT1, CYP4F3, DDX3X, GRIK1, ASMT, ZNF79,
TNFRSF21, ALDH6A1

Gene set: CPC020 HT29 6H-BRD-A50774520-10.0
